Organism: Homo sapiens
Source: Enrichr library RNAseq Automatic GEO Signatures Human
Set type: genes differentially expressed between conditions of a GEO RNA-seq study

Up-regulated or higher (250):
FANCI NASP UBE2T H2BC3 POLE2 MTBP TMPO CDK1 BUB1 CXCL1 CKS1B SRSF1 DEPDC1 H1-3 STIL BPGM ARHGAP11A CCNE2 CCDC34 CENPO FABP5P7 MAD2L1 CREG2 KIFC1 EXOSC9
NCAPH EXO1 ORC6 DONSON BUB1B CEP15 INCENP KIF14 GTSE1 CDC20 RBL1 H2BC4 H2AC21 GPR68 SUV39H1 POLQ DNAJC8 DSN1 H3C12 H2AC16 MCM3 FAM111B H3C2 LIG1 WDHD1
NEURL1B CENPE GMNN DDIAS BIRC5 PCLAF POC1A ESPL1 PRIM2 ZWINT DEK H2BC9 BARD1 CENPQ SKP2 ZNF367 MCM4 H2BC14 BLM H3C3 NUF2 HMGB2 IQGAP3 TRAIP TIPIN
MCUB MCM10 BRIP1 RPSAP52 NUSAP1 ATAD2 FAM111A CENPF H2AC11 CDCA5 SMC4 FBXO22 CDC45 ERCC6L CEP55 AURKA H3C7 RRM2 SLC46A3 CENPA H4C3 CDCA2 MELK PCNA MYBL2
CDCA3 SKA1 SGO1 KIF20A H4C6 TROAP CHAF1A MND1 FBXO5 ANLN NCAPG2 CENPH PSRC1 STMN1 FANCG KNTC1 NEMP1 KNL1 H2AC4 MRPS28 ESCO2 PRC1 H4C8 RBM8A UBE2C
CDKN3 RRM1 H1-1 ASF1B RP1-34B20.21 SHCBP1 NSD2 KIF4A CDH6 CLSPN RPL39L SPC24 H2AC13 RFC5 PLAT SPDL1 DTL ASPM HMMR TOP2A H2AZ1 H2AC17 PSMC3IP TACC3 MCM7
PARPBP SLC29A1 CBX1 POLA2 NDC80 HMGN3 CENPN RFC3 SMC2 HMGB1 FANCD2 SNRPD1 CENPM KIF11 PRPS2 PBK CENPI RAD51 SUPT16H KIF20B ZWILCH CDCA7 RFC2 DNA2 HJURP
CENPU TPX2 KIF2C TFAM H2BC17 RPA3 RANBP1 FEN1 H2BC10 RAD51AP1 MCM2 CENPW PLK1 TTK PRIM1 TEX30 PIMREG H2AC8 H2BC15 TRIP13 WDR62 ORC1 TCF19 H1-2 WDR76
FANCA MNS1 NEIL3 UBR7 KIF15 H4C2 H2AC12 KIF23 NEK2 H2AC7 AURKB DHFR AC004381.6 MCM8 CCNA2 H3C8 LMNB1 H2BC11 CCNF FOXM1 ZGRF1 H3C6 CIP2A CDK2 EME1
H2BC8 DCK H2BC7 BRCA1 NCAPG H1-5 SACK1D TRA2B VRK1 SPAG5 POLR3G LPXN CKS2 H2BC5 SKA3 GINS2 H4C4 DLGAP5 SPC25 H2BC18 HMGN2 GINS1 CHEK1 PLK4 KIF22

Down-regulated or lower (250):
SEC61A1, SESN2, PDIA3, TMED2, RHBDD1, TRAM1, PPL, SLC6A9, MESD, LMAN1, CASP4, STC2, DPAGT1, SLC7A1, NFE2L1, NQO1, CANX, CLEC2D, SLC1A4, MSMO1, SPCS3, UGDH, SLC7A11, SDR16C5, CARS1,
EPRS1, SH3BGRL2, UNC5B, MANF, CRELD1, TIMM9, TPBG, MIA3, WARS1, KRT80, SLC67A2, GMPPA, GARS1, ERN1, ARF4, NSDHL, SNCA, PGD, XBP1, ATF4, ST7L, KDELR2, PRNP, SLC35B1, KLHL29,
ATP2A2, SLC31A1, CHAC1, FKBP11, PACC1, ADM2, SLC39A14, DNAJC10, ZFAND3, TRMT9B, SOX7, XDH, PLEKHA6, SSR1, P4HB, BCL2L1, MANSC1, LCN2, ZNF165, SLC38A2, HERPUD1, STT3B, IL13RA2, LINC02693, SYVN1,
CLGN, HMGCS1, SLC6A6, NT5C2, IFRD1, SPIN3, RNF10, FYRD1, NUCB2, GOT1, HSP90B1, CADPS2, SYT7, DDIT3, CYP39A1, IL33R, HYOU1, ATF6, FBXO25, CEBPG, CCDC149, TUBE1, LAMP3, TLCD2, PIM2,
EDEM1, LARP6, UGGT1, TRIM16L, YARS1, INPP1, ALDH1L2, ALG2, TOM1L1, SLC2A10, MTHFD2, ARHGAP26, PHGDH, SH3BGR, NBR2, CBS, SLC10A5, ST6GALNAC3, TTC39B, LDLR, CALR, SARAF, CEBPD, SCNN1A, CRELD2,
ERG28, TMED7-TICAM2, TM6SF1, DUSP5, DERL2, DNAJB11, EIF2AK3, BCAT1, ECM2, TMEM50B, PSAT1, FER1L6, AGR2, LARP1B, BEX2, SLC35C1, RHOQ, RTN3, ERO1B, CYP4F11, ZDHHC5, MID2, FAM174B, TFG, ASNS,
BLTP3A, SERPINB8, TXNRD1, MXD1, PCDHAC2, CBLB, MOCOS, GLRX, MBNL2, ABHD4, DDR2, SLC35F6, SLC33A1, CTH, CBX4, FKBP9P1, SURF4, TNFRSF9, XPOT, TTLL7, ERP44, RP11-443P15.2, IDH1, ZSCAN12P1, PLPP6,
SERP1, FKBP14, SELENOS, ZFP3, SLC50A1, PLPP5, WIPI1, AC005336.4, DERL3, TRIB3, SARS1, MAGT1, RASSF5, TMEM268, PCK2, SLC38A1, GFPT1, SELENOK, PPIB, RP11-495P10.9, SCN9A, PSPH, TM9SF1, SLC3A2, DNAJB9,
OLAH, CYB561, MON1B, SEC24D, USO1, SLC22A15, SEL1L, HM13, NPAS2, FAM120AOS, HSD17B7P2, SREBF2, ARHGEF2, PRSS16, STK32A, TVP23C-CDRT4, SLC1A5, MIA2, STT3A, ERICH2, PDIA6, TMEM41B, NIBAN1, SERPING1, IBTK,
ERLEC1, TMED9, PDIA4, ACSBG1, PROSER1, UCHL1, CREG1, UBE2J1, TXNDC11, GCNT2, MARS1, CLIP4, TCEA1, PPARA, SPX, CLCN3, AARS1, ACSS2, TRIM8, DNAJC3, HSPA5, ATF7IP2, CYP51A1, PAPPA2, SEC11C

Gene list: Ca2 Release-Activated Entry Defence GSE120730 1
Study: GSE120730
